# Verapamil_NCI-H1573

Organism: Homo sapiens
Source: Harmonizome dataset Tahoe Therapeutics Tahoe 100M Perturbation Atlas
Set type: drug perturbation
Association: gene-drug perturbation associations by differential expression of gene following drug perturbation
Measurement: gene expression by RNA-seq

Verapamil perturbation in NCI-H1573 cell line (Tahoe Therapeutics)

Increased expression (100):
FAM13A, MT2A, NAMPT, GRAMD1B, RICTOR, TPD52, RNF145, PUM2, FHIP1A, KDM6A, GPC6, BRWD3, HELZ, TSC22D2, NGLY1, UBA6, PGK1, PDE4D, GSK3B, USP3, UBE2D3, ATP13A3, NUP58, NPTN, H1-0,
TOP1, RUNX1, ELL2, FNDC3B, WAC, NCKAP1, ERRFI1, TFG, RAP1B, ZNF292, PPP6R3, ECT2, DTNA, NFAT5, LANCL2, KCMF1, RNMT, CPEB2, TMEM165, KDM3A, PPP2R2A, KMT2E, ADAM17, VAPA, ARID2,
MXI1, SMURF1, ANKRD12, STRN3, RBPJ, ZFAND6, CDKN2A, ZMYM2, SETD5, UVRAG, CAMTA1, ARL8B, PDE8A, PPP3R1, CDC73, NFKB1, CYLD, SPPL3, TM9SF2, ATG14, ARRDC3, QKI, RPS6KA3, TBK1, NDUFV2,
BIRC2, CSNK1A1, PTBP2, SLMAP, GPAT3, ROBO1, SEPTIN10, CYP24A1, USP9X, PNISR, RAB6A, VEZT, WTAP, PIAS1, BRWD1, ANXA5, UBE2E1, ENO1, PPP2R5E, MEF2A, RTN4, SEMA4B, FOXJ3, VEGFC, MIMS1

Decreased expression (100):
EGFR, ERO1A, TXNRD1, GPRC5A, CD55, GAPDH, EGR1, PHLDA1, LOC112694756, NDRG1, MCL1, PKM, ARIH1, CEACAM5, LDHA, TMSB10, TMTC2, LAMC2, INTS6, ACTG1, CEACAM6, ASPH, GOLGB1, HDLBP, PABPC1,
PTGS2, AGAP1, DOCK5, AKAP9, MYO1E, SOD2, PLEC, SHANK2, PATJ, ZNF638, ZMYND8, TPT1, CAV1, AHNAK, AKR1C1, UBC, S100A10, ELF3, PDLIM5, RNF213, CST3, KRT8, HLA-B, NSUN6, TBC1D22A,
HERC4, PHLDB2, EXT1, LRRFIP1, KRT18, LMO7, DSCAM, CCND1, SDC4, MGST1, MAML3, SLTM, SRRM2, IGFBP3, GCLC, ZSWIM6, KRT7, RPL35A, CTBP2, SEMA3C, OSMR, DOCK1, ASH1L, SCEL, FTH1,
HMGA1, CAV2, CANX, AKAP13, EFNA5, FRY, SERPINB1, BTG1, ST14, FZR1, KIAA1217, COPA, AGR2, ATP1B1, CYFIP1, SLC9D1, ANXA1, LPP, EHBP1, KLF5, TNS3, ABLIM1, EYA2, B2M, PERP
